Set: CRCGN017_MCF10A.TP53.M_24H:O12
Species: Homo sapiens
Database: Harmonizome dataset Carcinogenome Chemical Perturbation Carcinogenicity Signatures
Description: 5-methylchrysene 10.88 um perturbation at 24 h in MCF10A.TP53.M (Carcinogenome)
Set type: small molecule perturbation
Association: gene-small molecule perturbation associations by differential expression of gene following small molecule perturbation
Measurement: gene expression by L1000 assay

Increased expression (93):
ADGRE5, PACSIN3, HTR1E, HDGFL3, GRB10, GRB7, TXNL4B, TBXA2R, STAP1, ACAA1, HTR3B, TRHR, CHN1, PRDM9, MIMS2, OR5I1, UGP2, ZNF507, PRKG1, RHBDL1, FSHR, THRB, GRM6, SNX11, CEP72,
NPL, ST7L, PRAMEF26, ARL15, COL8A1, TAF13, ITGA1, NPVF, CMKLR1, MED31, SLAMF8, ENPP2, ADAMTS12, ADAT1, OPN1SW, P2RX5, VEGFA, PDCD1LG2, ZNF749, MRPS18C, ZNF816, NMBR, CAPN11, GNAT2, NOL10,
SH3TC2, ADAMTSL3, LRTM1, PCK2, BMP4, SCN3B, ARSJ, TEX13A, PSG11, CDH12, CA7, INHBC, PKD2L2, MYT1L, TSHZ2, FPR3, LGALS12, ELAVL4, ZNF549, PCDHA2, CIAO3, CALCRL, IFNA7, MOB3B, P2RY14,
VN1R1, SPATA31A3, SCGB1D2, PLA2G4A, ATG10, HCRTR1, GK2, MYEF2, LPAR6, ZNF250, LOC124900193, EPB41L4A, OR12D3, NOX3, C5AR2, GJA9, PPIAL4H, PMCH

Decreased expression (15):
HAT1, KIF14, RNF167, CRK, ACOT9, HMG20B, HSPA1A, AKR7A2, MSN, PITPNA, LRPAP1, PRDX4, ANXA5, RELB, CRISPLD2
